Organism: Homo sapiens
Source: Enrichr library RNAseq Automatic GEO Signatures Human
Set type: genes differentially expressed between conditions of a GEO RNA-seq study

Up-regulated or higher (250):
PLS3 MORF4L2 CALM1 LDHA CNTNAP2 ATF3 ZBTB2 APPBP2 PKIA ZCCHC17 TESK2 TRA2A PARK7 PAPSS1 LIN28B ISG20L2 KIF21A LDAH HDGF MED20 SEPTIN10 TAB2 TFCP2 PIP4K2A NFATC3
TAGLN2 FHL1 DTNA DPH5 CNN3 PIK3R3 NKRF MCU N4BP1 TTC1 MAPK1 GNAS HSPH1 PDLIM1 ANKRD17 ZNF518B UBR1 CCT7 STK38 HSPA4L CASC3 TEAD1 HMGB1P5 HOXB9 POLR2D
PNPLA8 CORO1C NUDCD1 ELP4 CSRNP2 NCOA5 RPL6 RPSA TMOD1 EIF4EBP2 UBB CREB5 ARL15 RPL14 KLHL23 FYN DESI2 GRB10 PBX1 CYP39A1 SLBP CMSS1 CACYBP SIPA1L2 PAPOLA
GNPNAT1 GLO1 ZPR1 RPL11 STMN1 UBXN2A SMG1P3 MIOS E2F6 CREB1 RBBP5 RPS18 PALM2AKAP2 PTPN13 UBC PLCL2 FDFT1 TES PIP5K1A HSP90AB1 USP28 TSC22D1 RAB31 PTGES3 MATCAP2
BCAT1 RAB5B HSP90AA1 ANXA5 SETD7 PRDX6 CAP2 PARD3 HOXD13 USP12 UQCRH ZNHIT6 WASF1 RPS6 MRPS6 PPP4R1 PHF23 YWHAH CDR2 KARS1 RAB3IP GSTCD FAM107B STRBP DCAF6
SKP2 TXN ANXA2 SPATS2L AIDA NUDT11 DNAJC6 HSPA1B XBP1 ABLIM1 PPP1R14C HSPA8 SDCBP MLLT3 NREP UBE2V1 NUDT3 DNAJB1 HMGA2 ALDH1A2 CCT4 RPS3A EIF2AK1 PAPSS2 ZHX1
CLIC4 KDM4A ENAH CCDC117 BZW2 PRPF4 ARHGAP19 PNMA1 CHORDC1 TBC1D4 JUN MRPL30 VIM DCTN5 EXT1 METAP1 ELF1 ALDH3A2 PRH1 ARL17B CCT3 RPS23P8 SPIN1 PDLIM5 ST13
GLS COPRS HSDL2 EPS15 HERC4 LIN7A RCAN2 SERP1 RPL24 GOLPH3 DENND5A PAWR DNAJA1 RNF10 AP2B1 RPL35A NUP42 YWHAZ EPB41L5 FOXP2 SAMHD1 CTCF PANK1 ZNF664 UAP1
RPL9 CCT6A FOXO3 MACROH2A1 AFTPH YAP1 FNDC3B DUSP16 ILRUN LEF1 CDV3 HRK MYL6 NR3C1 TTL PDE4DIP RPL17 RPL7 EMILIN2 ZCCHC7 INTS13 HNRNPUL2 RPL34 SLAIN1 FKBP5
SETD3 NUP35 PRDX1 RAB6A SYTL5 RBMS1 CCDC6 TPM4 WDR89 DR1 UBE2H CCND2 FKBP4 TIA1 SOX4 ASAP2 ODC1 DNAJB4 EPC1 PPID TIGAR ARIH1 GTF3A FRAT2 SNX3

Down-regulated or lower (250):
ABCA2, ABHD11, ACP2, ADAMTS2, ADGRE5, AHNAK2, ANKS3, AP000347.2, AP1G2, APLP1, ARFRP1, ARHGEF25, ARK2C, ASIC3, ATF6B, ATP13A1, ATP1A3, ATP2A1, BCAM, BP-2171C21.4, BSN, C2orf92, CACNA2D2, CACNG8, CALCB,
CAPS, CATSPERH, CCDC136, CCDC40, CCDC74B, CCDC78, CCNL2, CD109, CDK10, CDK5RAP3, CELSR2, CERS1, CES3, CHKB-CPT1B, CLCN6, CLCNKB, CLK1, CLK3, CNTD1, COL27A1, COL6A1, COL6A2, CREBZF, CSPG4, CSPG4P12,
CTAGE7P, CTC-260F20.3, CTSA, CYP1B1, CYP27B1, D2HGDH, DAG1, DDR2, DDX51, DNM1, DOLK, DPH1, DTX3, DYNLT2, ELFN2, ENGASE, ENKD1, EPHA10, FADS3, FAM174A, FAM86B1, FASTK, FBLN1, FBXO41, FCGRT,
FCHSD1, FRMD4B, FSD2, FZD7, FZD8, GAA, GALNS, GALT, GATD1, GBA1, GDF7, GIGYF1, GLI4, GLIPR1, GLMP, GLYCTK, GNPTG, GPRC5C, GPT, GTF2IP13, GTF2IP20, H6PD, HAUS5, HDAC6, HDAC7,
HLA-B, HNRNPA3P9, HS3ST3B1, IDUA, IGFBP5, IGFLR1, IL11RA, IL17RA, INSRR, INSYN1, ITGA7, IZUMO4, KIF12, KIF5A, KIFC3, KPTN, L3MBTL1, LAMC3, LENG8, LGALS3BP, LOXL2, LPAR2, LPCAT4, LPIN3, LRRN2,
LTB4R, LTB4R2, LTBP3, MAGIX, MAN1B1, MAN2B1, MAN2C1, MAPK11, MAPK12, MATCAP1, MC1R, MEX3B, MR1, MST1, MSTO2P, MUC1, MUTYH, MYL5, MZF1, NEIL1, NFATC4, NFKBID, NLRX1, NOL12, NRBP2,
NRM, OSBPL7, P3H3, PAQR6, PASK, PCDH19, PHYKPL, PI4KAP2, PITPNM3, PLEKHG5, PLEKHM1P1, PLK3, PLOD3, PNPLA6, PNPLA7, POLE, POR, PPT2-EGFL8, PXDN, RAB43P1, RAET1G, RBM14-RBM4, RFNG, RGL2, RHBDL1,
ROBO3, RP11-274B21.2, RP11-291L22.9, RP11-295K3.1, RP11-30L15.4, RP11-474G23.1, RP4-800G7.2, RPL32P3, RPL7P9, RRBP1, RSRP1, S100A1, SAT1, SCN2A, SCN4A, SCN5A, SCNN1D, SDK2, SEMA4C, SERINC2, SGSH, SIRT7, SKIC2, SLC12A7, SLC25A35,
SLC26A10P, SLC26A6, SLC27A3, SLC2A3, SLC2A4, SLC2A6, SLC2A8, SLC30A1, SLC37A4, SLC38A7, SLC46A3, SLC4A11, SLC61A1, SLC9A1, SLC9A3, SMG9, SPARC, SPATA20, SPEN, SPG7, SPNS1, SPSB2, STING1, STX1B, TBX2,
TEN1-CDK3, THBS3, TMEM175, TMEM63C, TMEM86B, TMEM8B, TNFRSF13C, TOP3B, TRIM17, TRIM41, TSC22D3, TSPAN17, TSPAN31, UBXN11, UNC93B1, UVSSA, VARS2, WASH2P, WASH3P, WASH5P, WASH6P, WDR62, ZNF251, ZNF276, ZSWIM8

Gene list: Hek 293T Treated Val-Boropro GSE153744 1
Study: GSE153744
